Organism: Mus musculus
Source: Enrichr library Gene Perturbations from GEO
Set type: genes differentially expressed after knockdown, knockout, mutation or overexpression of the named gene
Resource: http://www.ncbi.nlm.nih.gov/geo/

Up-regulated or higher (442):
1200015M12Rik 1200016E24RIK 3930401B19Rik 9230111E07Rik 9530053H05Rik A530017D24Rik Abcb1a Abracl Acap1 Acsl5 Actr3 Adam19 Adamdec1 Adgre1 Adgre4 Alas1 Alcam Aldh1a2 Aldoa Alox15 Alox5 Alox5ap Ankrd33b Ankrd66 Antxr2
Anxa3 Apobr Apol7a Apol7c Arhgdib Arl4c Arln Arpc4 Arpc5 Arrdc3 Atf1 Atp2b1 Atp5f1d Atp5f1e Atp5mc3 Atp5me Atp5mf Atp5mj Atp5mk Atp6ap1 Atp6ap2 Atp6v0e Atp6v1d Atp6v1f AU020206
AW112010 Basp1 BC004004 BC094435 Bcap31 Bhlhe40 Birc3 Brd9 Brk1 Bud31 C130050O18Rik Ca2 Ca4 Calm2 Capn2 Cass4 Cat Ccl17 Ccl22 Ccl3 Ccl4 Ccl5 Ccl6 Ccnl1 Ccr7
Cd200 Cd24a Cd300lf Cd3d Cd40 Cd84 Cdk2ap1 Celf2 Cep20 Chaserr Chfr Chkb Cish Clec4a2 Clec4d Clint1 Cnbp Cndp2 Cnn2 Cntd1 Cops9 Coro1a Cox4i1 Cox6a1 Cox6b1
Cox6c Cox7a2 Creg1 Csf1 Csf2rb2 Csnk2b Cst3 Ctbp1 Ctdsp1 Ctla4 Ctsh Cxcl2 Cxcl3 Cyb5a Cyba D330040H18Rik Dcaf13 Ddit4 Dek Dennd5a Dgat1 Dhx40 Dleu2 Dmxl2 Dnajc15
Dnajc8 Dnmt1 Dtx4 Dusp1 Dusp6 E430024C06RIK Ebi3 Edf1 Egln1 Egr2 Elob Elovl5 Emb Emilin2 Eno1b Ets2 Evi2b F5 Fabp5 Fam120aos Fam217b Fau Fbxl14 Fbxo9 Fcer1g
Fcgr3 Ffar2 Fgl2 Fgr Fnbp1 Fosl2 Foxo3 Frrs1 Fscn1 Fth1 Ftl1 Furin Fxyd5 Fyb1 Gadd45b Gapdh Gas5 Gata1 Gba1 Gcnt1 Gimap3 Gltp Glul Gm10335 Gm16374
GM19586 Gm2710 Gm2a GM3601 Gm5526 Gm7536 Gm8225 Gm9790 Gmfg Gpbp1 Gpi1 Gpr183 Gpsm3 Gpx1 Grina Grn Gsn Gsto1 Gsr Gyg1 Gzma H2-T23 Hax1 Hck Helz2
Hexa Hif1a Hk2 Hmgb1 Hmgcs1 Hmgn1 Hmgn2-ps1 Hmox1 Hnrnph2 Hsd17b12 Icam1 Icosl Idi1 Ifi209 Ifi27l2a Ifitm1 Ifitm2 Igf2bp2 Igkv6-15 Ikzf3 Il1b Il1r2 Il1rn Il22 Il2rg
Il4i1b Inpp5b Insig1 Iscu Itgax Itgb2 Itm2b Itpkb Kctd20 Kctd6 Kdm6b Khdrbs1 Lad1 Lamp1 Lamtor3 Laptm4a Larp4b Ldha Lilrb4a Limd2 Litaf LOC100044627 LOC100503055 LOC100503721 LOC100505293
LOC381765 Lsp1 Lst1 Luc7l3 Ly75 Mark2 Mbd6 Mboat7 Mdh2 Mical1 Mndal Mob3a Mrpl24 Mrpl41 Mrpl52 Mrps18c Msrb1 Myadm Myl12b Myl6 Mylk Myo9b Nap1l1 Nap1l4 Ncf1
Ncf2 Ncoa3 Ncoa7 Ndufa13 Ndufa2 Ndufa3 Ndufa5 Ndufb7 Ndufs3 Ndufs7 Ndufv2 Ndufv3 Neat1 Nedd8 Nemp2 Nfil3 Nherf1 Ninj1 Nlk Nopchap1 Notch1 Nploc4 Nup88 Osbp P2ry14
P4hb Pde3b Pebp1 Pet100 Pfdn5 Pgam1 Pgd Phlpp1 Pilra Pilrb1 Pink1 Pira1 Pira2 Pkm Pla1a Pla2g7 Plek Plek2 Plin2 Pmvk Pnpla7 Ppbp Ppdpf Ppia Ppm1h
Ppp1r12a Prdx5 Preb Prelid3b Prkcb Psma6 Psme2 Pstpip2 Ptgs2 Ptprc Pygl Rab32 Rab44 Rab8b Rabgef1 Ralb Rapgef2 Rbis Rbms1 Rell1 Rgs1 Rgs10 Rgs19 Rnf144b Rpl19
Rpl23a Rpl26 Rpl36 Rpl36a Rpl39 Rpl6 Rps15 Rps2 Rps27a Rps29 Rps6ka1 Samd9l Sdcbp Selplg Sem1 Sephs2 Serpinb9 Serpinb9b Sfxn3 Sh3bgrl3 Shkbp1 SIGLEC5 Siglece Sin3b Sipa1l2
Sirpa Slc24a3 Slc25a20 Slc2a1 Slc2a3 Slc36a4 Slc40a1 Slco4a1 Slfn2 Smarcd2 Smim3 Smpdl3a Snrpe Snrpg Acat2 Sppl3 Srgn Stap1 Stard7 Stmn1 Sulf2 Sumo1 Sun2 Syf2 Tbc1d2b
Tcp1 Tdg Tes Tex30 Themis2 Tkt Tma7 Tmem170b Tmem71 Tmem9b Tmub2 Tnfaip2 Tpi1 Tprg1l Traf1 Treml6 Tuba1a Tuba1b Tuba4a Txnip Tyrobp Ubald2 Uba52 Ucp2 Upf1
Uqcrb Uqcrh Urod Vasp Vbp1 Vcpkmt Vdac2 Vps28 Vti1b Wnk1 Xist Zcrb1 Zdhhc18 Zfas1 Zfp251 Zfp384 Zkscan6

Down-regulated or lower (158):
Ahnak, Amy2a4, Asns, AY761184, B2m, Calr, Cpb1, Cd209c, Cd74, Cd79a, Cd79b, Cd81, Cdkn1a, Cel, Cela1, Cela2a, Cela3b, Cfl1, Chchd10, Clec7a, Clps, Clu, Cpa1, Cpa2, Crip1,
Ctrb1, Ctrc, Ctrl, Ctss, Cuzd1, Cxcr4, Ddx3y, Defa24, Defa29, Defa5, Dmbt1, E330020D12Rik, Eef1a1, Eef1b2, Eif2s3y, Errfi1, Fkbp1a, Fmnl2, Gbp2, Gm10268, Gm12191, GM19420, GM19831, GM2397, Gm2897,
Gm3150, Gm3373, Gm5805, Gm7592, Gp2, Gvin1, H1f2, H2-Aa, H2-Ab1, H2-DMb2, H2-Eb1, H2bc4, Havcr2, Hba-a2, Hbb-b1, Hspa1b, Hspa5, Ier3, Ifi202b, Ifi205, Ifi211, Ifi47, Ifit1, Ifrd1, Igh-VJ558,
Ighg1, Igkv1-117, Igkv15-103, Igkv6-23, Igkv6-25, Igkv8-30, Iglc2, Iglc3, Iglv1, Igtp, Il18r1, Jchain, Kcnn4, Klk1, Klk1b9, Krt18, Krt8, Lgals3, LOC100048552, LOC433053, Ly6a, Lyz1, Lyz2, Mmp12, Morf4l2,
Mrfap1, Mzb1, Nlrc5, Nupr1, Odc1, Pdia2, Phf11d, Phgdh, Pla2g1b, Pmaip1, Pnlip, Pnliprp1, Pnliprp2, Pou2af1, Prdx1, Prss2, Prss3b, Ptges3, Pxdc1, Rack1, Reg1, Reg2, Rnase1, Rpl12, Rpl13,
Rpl14-ps1, Rpl17-ps10, Rpl3, Rpl32, Rpl34, Rpl38, Rpl4, Rpl7a, Rplp1, Rps19, Rps9, S100a10, S100a6, Scd1, Sdc1, Sec61b, Slpi, Sod1, Spink1, Ssr3, Sycn, Tent5c, Tff2, Tgtp1, Thbd,
Tnfrsf13c, Trim30a, Try5, Tspan13, Vim, Xbp1, Ywhaz, Zg16

Gene list: Tlr5 KO mouse GSE5113 sample 919
Study: GSE5113
